Trans-Chromosomal Lincrna Escapes X-Chromosome GSE45157 1
Mus musculus, Enrichr library RNAseq Automatic GEO Signatures Mouse

Study: GSE45157
Set type: genes differentially expressed between conditions of a GEO RNA-seq study

Up-regulated or higher (250):
Abcb1b, Acta2, Actn1, Acvr2a, Adam19, Adam23, Adgra2, Adgrl1, Adgrl2, Aebp1, Aldh1l2, Alpl, Antxr1, Apbb2, Arhgef25, Armcx2, Atoh8, Atp1a1, Atp8b2, Basp1, Bcat1, Bgn, Bicc1, Bmp1, Bmper,
Cad, Cald1, Ccn1, Ccn4, Ccn5, Cd248, Cd24a, Cdc20, Cdh11, Cdh2, Cdr2l, Chsy1, Ckap2, Ckap4, Clca3a1, Clmp, Clspn, Clstn1, Cnn3, Col12a1, Col16a1, Col1a1, Col1a2, Col5a2, Creb3l1,
Crlf1, Csgalnact1, Ctps1, Cyp1b1, Dbn1, Dclk1, Ddr2, Dennd2b, Diaph3, Dlg5, Dnmt1, Dpysl3, Efnb1, Enah, Eng, Epb41l3, Ephb2, Ephb4, Erf, F3, Fbln2, Fbn1, Fbn2, Fgf7, Fkbp10,
Flna, Fmod, Fmr1, Foxm1, Foxp1, Fscn1, Fst, Fstl1, Fzd1, Gcnt2, Rgs16, Ggta1, Gjc1, Glce, Gli3, Glipr2, Grem2, Gria3, Gtse1, Has2, Hdac7, Heg1, Hells, Hhipl1, Hif1a,
Hip1, Igsf10, Il13ra1, Il1r1, Il1rl2, Il1rn, Il4ra, Il6st, Inf2, Itga5, Itgb5, Itsn1, Jak2, Jpt2, Junb, Elk3, Kdelr2, Kif20a, Kif26b, Kirrel1, Kitl, Klhl29, Lgi2, Lig1, Lima1,
Lmnb1, Lox, Lrrc17, Lsp1, Ltbp2, Ly6e, Maged2, Man2a1, Marcks, Marcksl1, Mcm2, Mcm3, Mcm4, Mcm5, Mdga1, Mfap5, Mmp17, Mmp23, Mrc2, Mxra8, Mybbp1a, Myof, Nap1l1, Neo1, Nfix,
Nop56, Nop58, Nr4a1, Nup93, Oaf, Olfml2b, Olfml3, Id3, Osmr, Palld, Pappa, Pcdh19, Pclaf, Pde2a, Pdgfc, Pdgfrb, Pdia5, Pdlim7, Pdzrn3, Phldb2, Pak1, Plec, Plk2, Plpp1, Plxdc2,
Plxnb2, Pprc1, Pros1, Prrx1, Ptk7, Ptprf, Ptprn, Ptx3, Racgap1, Rai14, Rbms3, Rcn1, Rcn2, Rhoj, Ror2, Rrm2, Runx1, S1pr2, S1pr3, Scarf2, Sdc1, Sdc3, Septin11, Septin8, Serpine2,
Serpinf1, Serpinh1, Sfrp1, Spp1, Sh3bgrl3, Sik1, Ski, Slc44a2, Slco2a1, Slit2, Smc2, Socs3, Srm, Steap2, Stmn1, Sulf1, Synpo, Tagln, Tagln2, Tbc1d2b, Tead2, Thsd7a, Thy1, Timp1, Timp2,
Tln2, Tmsb4x, Tnc, Tnrc18, Top2a, Topbp1, Tpm2, Tpm3, Tpm4, Tpx2, Trim28, Trp53, Tspan4, Ttyh3, Tuba1a, Tubb5, Tubb6, Uhrf1, Unc5b, Utp20, Vcam1, Vcan, Vdr, Vstm2a, Zyx

Down-regulated or lower (250):
1600014C10Rik, Abcb8, Abhd18, Acaa1b, Acaa2, Acacb, Acad11, Acadl, Acadm, Acads, Acadvl, Acbd4, Acer2, Acly, Aco2, Acot13, Acot2, Acss2, Acss3, Acvr1c, Adh1, Adhfe1, Adig, Adipoq, Adissp,
Agl, Aifm2, Ak4, Alas1, Aldh1a7, Aldh3b2, Aldh6a1, Aldh9a1, Aldoa, Amacr, Apoo, Arhgef37, Bckdha, Bkgd, Bnip3, Bnip3l, Bsg, Ccng2, Ccni, Cdkn1c, Ces1d, Ces1f, Chchd10, Chchd3, Chpt1,
Cisd3, Clybl, Coq9, Cox5a, Cox6a1, Cox6b1, Cox7c, Cox8b, Coxfa4l2, Cpt1b, Crat, Cs, Cth, Cyc1, Cyp51, D5Ertd579e, Dbi, Dbt, Ddt, Decr1, Derl1, Dhdh, Dhrs7b, Dipk1b, Dnajb9,
Dnajc15, Echdc1, Egln1, Egln3, Ehhadh, Elovl3, Eno1, Ero1a, Etfa, Etfb, Etfdh, Fam117b, Fam162a, Fh1, Fmo1, G6pdx, Gale, Gapdh, Gatd3a, Gbe1, Ghitm, Gm10053, Cycs, Got1, Gpi1, Gpt2,
Grhpr, Gstz1, Gys1, H1f2, H2-K1, Hacl1, Hadh, Hadha, Hadhb, Hibch, Higd1a, Hk2, Hmgcs1, Hsd17b12, Hsd17b4, Hsdl2, Idh3b, Ifi27, Impdh1, Isca1, Itpk1, Kbtbd11, Lactb2, Ldha, Ldhb,
Dld, Letm1, Letmd1, Limk1, Lonp1, Lpin1, Lss, Mccc1, Mdh1, Mecr, Mid1ip1, Mindy2, Mlycd, Mmut, Mpc1, Mrpl45, Msra, Mt2, Mup10, Mup18, Nampt, Narf, Nat8l, Ndufa1, Ndufa3,
Ndufa9, Ndufb7, Ndufb8, Ndufb9, Ndufs2, Ndufs8, Ndufv1, Ndufv2, Npr1, Nrg4, Nudt7, Ogdh, Oplah, Pank1, Pcca, Pccb, Pck1, Pcmtd1, Pcyox1, Pcyt2, Pde3b, Pdha1, Pdhb, Pdk1, Pdk2,
Pdk4, Pfkfb3, Pfkl, Pfkp, Pgam1, Pgk1, Pgm2, Phospho1, Pla2g12a, Plbd1, Plin2, Plin5, Plod1, Pmm1, Pmvk, Rbp4, Ppp1r1a, Ppp1r3b, Ppp2r5a, Prdx3, Prkaa2, Prxl2a, Psma1, Psme2, Ptges,
Ptgr2, Pygl, Qdpr, Reep6, Retn, Rora, S100a1, Sc5d, Scd1, Scd2, Scd3, Sdha, Sdhb, Selenbp1, Sema3g, Slc16a1, Slc25a1, Slc25a11, Slc25a20, Slc25a34, Slc25a39, Slc2a4, Slc4a4, Snrk, Snx10,
Acat2, Sorl1, Spg21, Sucla2, Suclg1, Sult1a1, Me1, Thrsp, Tiparp, Tkt, Tlcd2, Tmem135, Tmem45b, Tspan12, Tspan18, Txnip, Uck1, Unc119, Uqcrb, Uqcrc1, Uqcrc2, Uqcrfs1, Vldlr, Vwa8
